BRD-K42457027
Homo sapiens, Harmonizome dataset LINCS L1000 CMAP Chemical Perturbation Consensus Signatures

Set type: small molecule perturbation
Association: gene-small molecule associations by differential expression of gene following small molecule perturbation
Measurement: gene expression by L1000 assay

Increased expression (217):
H2BC21, SRF, RNASEL, CENPM, FRK, SLC5A6, MMP3, ADPGK, MIOS, ALG6, CFAP45, GPNMB, TAX1BP1, DDI2, HGSNAT, SLC6A16, FUCA1, SELENBP1, MMP20, SECTM1, OFD1, LCMT1, ATP6V0E1, HEXA, ROPN1B,
TRIM27, RAE1, PANK4, DDX24, ARNT2, DRC9, INTS15, CD6, ACTL8, NALF2, CCPG1, CD2, AGO4, MARCO, SNX13, ALOX5, KLRD1, OGFOD2, CABYR, ARSB, HMGXB3, CSN1S1, LRP2BP, EIF2AK2, KPNA6,
NELL2, CCR2, RSPH14, SLC35A1, SELP, PRKCZ, GCNT2, RETREG3, PLEKHB2, ZNF672, TRANK1, PMEL, NAA11, PRUNE1, PLA2G7, OR7A17, REG3A, BSCL2, PIK3R3, POLR2B, HINFP, VAV1, MARCHF8, PPP1R7, MFAP3L,
PSMD1, DIDO1, NARF, FOXO3, CDK11A, CCNF, MEPCE, ULBP1, SERTAD3, MKLN1, CLSTN1, AOC2, WIPI2, RAC1, GK3, ZBTB14, WRAP53, SAMM50, CYB5R3, NPL, JAK2, UBN1, COASY, MFSD1, STAT4,
CHIA, ORC5, CTDP1, GAGE1, RUBCN, MORC2, IFT122, KHSRP, PCSK1N, PSME4, PCDHB8, GTPBP1, IQCH, SLC25A20, HEXB, MYL1, BBS4, ATG2A, APH1B, FOXA1, GMPR, TMEM158, PEX11A, SNX2, URGCP,
DPP6, AGO1, MOK, DCT, C1orf159, CUL4B, BTC, MYO9A, TOR3A, GNPDA1, CLEC10A, VCPIP1, BTF3P11, CRTAC1, DHX29, ATP6V0A1, CNNM1, REG1B, H1-5, ZDHHC4, CD1E, CTC1, CLDN4, BTRC, GPR137B,
ANKMY2, MAGED1, ACP2, IQCB1, KYNU, NENF, USP47, H1-2, TOMM70, PYHIN1, ZNF232, RTN1, LRRFIP2, MCOLN1, DPF1, ARMH3, NCAM1, MCM7, H4C1, ZMIZ2, CALCOCO2, FBXO7, IK, TARP, STRADA,
H2AC8, TBC1D10B, CDC45, GRN, ATP6V1E1, RNF40, DNAH9, FAM184A, ZBTB6, SIGLEC6, SETX, MICB, SELPLG, UGT8, IL6R, ATP5MF, VWA5A, LUC7L, TTC12, IP6K1, PPM1H, HDAC1, LRRC36, RAP1GAP, IFT56,
SPAG5, QPCT, CSF2RB, SLC35A2, NEMP1, MMP1, GAPDHS, PRKAR2B, G6PD, MRM2, VPS33B, CENPU, POLR2A, BANP, COBL, SF3B3, CCL5

Decreased expression (194):
AGL, AGPS, CTBP1, ZNF395, PHAF1, LDB2, ATF7, MARCKS, SNRPE, RC3H2, SH3PXD2A, ACYP1, RGS5, ACKR2, SUGCT, ZNF706, PGF, FOXP3, OR2H2, LYPLA1, VPS13B, JRKL, CCND2, SHB, SPIN1,
RGCC, WDR43, SGCE, DOCK6, PRR4, DARS1, WSB2, CDK18, POLR2K, TBC1D8B, RPL26, HNRNPK, TLK1, FANCL, CBL, HTN1, MED13, ADAM17, PTGER2, RAPGEF3, CHD9, AZIN1, HNRNPA3, ALDH7A1, SLC6A3,
EHBP1, TARS1, TAF2, MRPL13, UBE2K, BID, VDAC1, BCAT1, FERMT1, SLC25A32, RAP1A, CNIH3, TMEM260, HK2, DYSF, FXN, MYC, N4BP3, MINDY3, FBXW2, SMYD2, LPO, UBR5, TBC1D2, UBXN2B,
GALNT6, SNX7, RB1, NTAQ1, FKTN, SLC17A9, MLLT11, SPIDR, TRH, BICD2, CHSY1, DDA1, ZFHX4, TSPAN12, TTPAL, ICAM3, HTN3, CRYGD, MAPK13, ZNF551, SUCLG2, ERO1A, C1orf56, HBE1, IL36G,
TRAK1, P2RX4, KPNB1, CCDC85C, HGF, MCC, ADGRA2, GRPEL1, C1QBP, SMG1, SOWAHC, MRPS28, DBH, UPB1, PRB1, STRN3, ATF1, SMR3A, SPRY2, HSPE1, PSG4, GPR22, PNO1, ELOC, MEX3C,
PDCL, SLC17A4, MRPL3, RBMS3, PTCD2, PKIA, TIMM17A, RRAD, KRAS, LAMA3, ARF6, POLH, PRDX4, ZBTB32, MYH15, STAT1, LCP2, B3GALNT1, KCNA3, SCAI, AVIL, VWA8, CAPN15, TMLHE, UGT2B28,
KLK15, PUS7, CALML3, REL, PRB3, MOCS1, TSC22D2, TFF2, KCNJ8, ASXL2, TOMM20, MUC7, RFTN1, IVNS1ABP, C12orf43, SNRPB2, CCDC91, CDH5, PTPN3, NID1, CA6, HTR1F, EBF2, S1PR1, SERPINE1,
PACS1, RARA, ADCY7, CCNG1, ADAM19, FLT1, COL5A1, EIF5, SLC2A1, ELAVL2, COL4A1, SPATS2L, EEF1E1, SARDH, CHST7, TSEN2, SNAI1, RIDA, SERPINF2
